Gene set: BRD-K65633211
Species: Homo sapiens
Database: Harmonizome dataset LINCS L1000 CMAP Chemical Perturbation Consensus Signatures
Set type: small molecule perturbation
Association: gene-small molecule associations by differential expression of gene following small molecule perturbation
Measurement: gene expression by L1000 assay

Increased expression (226):
ST6GALNAC2, DDX60, HDAC6, PAX8, GATA3, GP1BA, KCNJ15, RASGRP1, MEOX2, LAMP3, PRSS23, KLF13, PDZD8, BEX4, CHD7, DNAH7, NPC1, NIPSNAP1, ARFIP2, DEFA6, LYN, CDH3, MYCBP2, RBBP8, CMAHP,
IL18R1, TAL1, GCLM, PARD3, PPP2R3A, WFDC2, DTX4, KIT, GATA2, GPER1, MBD1, ENDOD1, TBC1D8B, CAVIN2, MYL6B, ABCC4, NME5, C3, PRKCD, RGS9, PRKD2, FLT4, SFTPD, RHOH, HOXB2,
MALT1, THOC2, DYNLL1, NT5E, MBNL2, NISCH, SLC39A6, CSF1, THEMIS2, SH3PXD2A, RPS3, EGFR, TRIM13, EIF4G3, NFAT5, SLC37A1, RAB38, GP2, TUBA4B, IFIT1, SMC3, C8orf44, CHN1, FMO2, SQSTM1,
TNC, HERC6, SYNE3, ASMTL, CEACAM5, IFITM1, ITGB3, LRRK1, TAF1D, MTHFD1, USP24, RAB27A, SLC39A8, PROS1, HTATSF1, EFEMP2, IFI27, COPB2, CDK18, PIAS3, SPAG6, TRAK2, SYT11, NUP98, DOCK2,
IRF9, ITGA4, DCAKD, ACVR2B, THTPA, RBPMS, XPC, TNKS, LAPTM5, BANK1, C2CD2, PDCD11, BECN1, CLDN3, CCDC25, MAP4, CCNG1, ZNF195, PDIA5, PIP4K2A, MX2, GUCY1B1, DUSP10, RUVBL2, ATP10A,
PTPN1, UXT, HOXB6, ACAT1, HOXB5, IFIT5, TP53BP2, UVRAG, PLIN2, XAF1, DNAI1, ZNF516, HOXB7, PAX2, GPX3, CTSH, MTFR1, SSR3, SZT2, LAMC1, RHOBTB3, OSBPL3, ANKS1A, PLAT, NFIL3,
LOXL1, DENND3, IFIH1, BBOX1, NQO2, MYOF, FAM124B, RPL29, RPL8, MAPK9, EMX2, TUBG1, USP20, SOD1, HOXB3, GFI1B, ZMYND10, SELL, PGM1, CSNK2A2, PLA2G4C, RPL13A, IFI44L, AP2B1, CRYAB,
VPS13D, CORO1A, MTR, SPDEF, ASAP2, PEX5, EFNB2, TBC1D9B, KCNJ14, ST6GAL1, ALDH18A1, PECR, MCF2L, JAM3, CFAP298, TJP2, TSPAN1, LPAR3, CA12, TMEM120B, SLC17A9, DRAM1, ADAMTSL3, CUEDC2, LDAF1,
WEE1, RUFY3, RGS5, PIP5K1B, STAT5A, IDH2, CUTC, PYGL, DNAI4, PTPRM, GYS1, TOR1A, SPTBN1, PTK2, UBE2A, SELP, PDZK1, TEKT2, GCNT1, KCTD14, LTBP1, TRRAP, CDH6, FOXP3, NAA15,
GMPR2

Decreased expression (259):
RFPL1S, SFMBT1, HSPBAP1, STXBP5L, SEZ6L, CD4, SGCG, ACTR3B, CRIP2, PCDHA9, ARRB2, FCF1, FUT9, DCC, CNTN1, ARL4A, ZFP69B, TRPS1, GAPDHS, INSM1, MMADHC, CDH10, NCALD, PTPRH, EDDM3B,
NXPH3, CRISP1, TMEM127, HESX1, ZFP37, TAF1A, ANKH, KLHDC8A, MAGEA11, SH3GL2, ASPHD1, CCDC134, KIAA0408, ATRNL1, PPM1E, MPPED2, GRIK2, CMC2, LRRTM4, B3GALT2, BRINP3, TMEM186, HK3, HSD17B2, THAP9,
CMPK1, HERC2P3, PDC, RPGRIP1, SI, GPM6A, PKP1, C17orf75, OR7A17, NFATC2IP, SSTR2, MAGEA1, NDUFB2-AS1, SPAST, LHCGR, CILK1, CACNA1C, COQ3, EXT1, ZNF804A, KLF11, DEFB126, PPT1, CHKB, SLC8A1,
NADK, PYGO1, PHF14, PTGES3, ERC2, SLC17A7, CCDC121, EGR2, DENND5B, ST8SIA1, HSD11B2, ADAM2, ZNF571, ADAM22, ZNF324, GPR19, PAGE1, ACP3, CAMSAP2, MAGEL2, PID1, KRT85, FSTL4, PLAAT1, TMA16,
CERK, CACNG2, CHMP3, CCL23, PKDREJ, JPH2, ROPN1B, PDE6H, CRTC1, CNKSR2, OR3A1, PDHA2, BTBD8, THAP7, NAIP, KCNMB1, PRPS1L1, PIM1, FGF12, ZNF287, JUNB, GPRASP3, RAB3GAP1, GPC5, PDSS2,
SYNGR4, ANGEL1, INTS7, MTHFD2L, PSPH, MNS1, RRP15, ANKRD7, ADAM7, ERVMER34-1, CDH9, CREBL2, PAX6, UFM1, H2AC6, NALF1, ELSPBP1, R3HDM2, PCDHB8, H2AZ1, TRPC4, RBL1, ARL15, ZSCAN12, EDDM3A,
NME8, SNAP29, BRS3, LIN7C, TRIM45, DEK, MRPS10, ZNF813, REEP1, CDH18, CCIN, OPCML, KCNJ4, LAMC3, SLC25A21, CTAGE11P, ZBTB24, MINK1, HIRA, CXXC4, CYLC2, DUSP2, BCHE, KRTAP4-7, NEFH,
KCNJ10, DGKB, AIRIM, CHRM3, LAPTM4A, GUSB, COLGALT1, ASB8, ATP6V0D1, NAGK, ATP5F1E, GRM7, ZNF391, SLC35A5, CACNA2D1, ZNF223, FBP1, ZNF764, SPINT3, ERI2, ATXN7L1, GNMT, SV2B, OGN, FZD3,
AAGAB, TMEM147-AS1, DPEP2, EDIL3, DGKA, KARS1, NDRG2, TRA2B, SLC30A10, ZNF268, PPFIA2, MEPE, PDE2A, GDI2, HRH4, AKT1, STK32B, CRISP2, COA7, ORC6, DDX25, SEC23A, PTH2R, ANXA10, QTRT2,
PPCS, LYPD3, GRAMD1B, MED20, ARHGAP45, NPC1L1, OR10J1, KLF10, TSN, CCNI, CA10, PDS5B, NPTX1, TFRC, CTLA4, EN1, HEPH, SLC30A3, CACNA2D3, PIK3C2G, UGT8, NEUROD1, HOMER1, SLC12A5, KLHL23,
LRRC49, TRAPPC8, IQSEC2, PLEKHA2, INHBE, COL4A6, DHODH, DPF1, SRY
